Organism: Homo sapiens
Source: Enrichr library LINCS L1000 Chem Pert
Set type: genes differentially expressed after treatment with a drug or compound
Resource: https://clue.io/

Up-regulated or higher (13):
ZNF132, KIR3DL1, ARID1A, DTX2, ITGB4, C2CD5, DOCK6, BMP7, ADH5, AMDHD2, ECEL1, CARMIL1, CDK10

Down-regulated or lower (8):
ACTL8, ALOX5, ASGR1, GOSR1, ITPR1, KLHL21, KRT31, TUBB6

Gene list: CPC014 MCF7 6H-s1035-10.0
